Organism: Homo sapiens
Source: Enrichr library LINCS L1000 Chem Pert
Set type: genes differentially expressed after treatment with a drug or compound
Resource: https://clue.io/

Up-regulated or higher (55):
- ADCK2 (aarF domain containing kinase 2)
- AMDHD2 (amidohydrolase domain containing 2)
- APRT (adenine phosphoribosyltransferase)
- ASAP2 (ArfGAP with SH3 domain, ankyrin repeat and PH domain 2)
- ATF7IP (activating transcription factor 7 interacting protein)
- ATRX (ATRX chromatin remodeler)
- ATXN7L1 (ataxin 7 like 1)
- AVEN (apoptosis and caspase activation inhibitor)
- B9D2 (B9 domain containing 2)
- BCLAF1 (BCL2 associated transcription factor 1)
- CAPN10 (calpain 10)
- CCL11 (C-C motif chemokine ligand 11)
- CEP76 (centrosomal protein 76)
- CLTB (clathrin light chain B)
- COLGALT2 (collagen beta(1-O)galactosyltransferase 2)
- CORIN (corin, serine peptidase)
- CPD (carboxypeptidase D)
- DDX60 (DExD/H-box helicase 60)
- DPYD (dihydropyrimidine dehydrogenase)
- ETV5 (ETS variant transcription factor 5)
- FRS3 (fibroblast growth factor receptor substrate 3)
- FRZB (frizzled related protein)
- GOLGA2 (golgin A2)
- GYG2 (glycogenin 2)
- IGSF3 (immunoglobulin superfamily member 3)
- ITGB5 (integrin subunit beta 5)
- LCK (LCK proto-oncogene, Src family tyrosine kinase)
- LOC100287387 (uncharacterized LOC100287387)
- LOC100507009
- MTERF3 (mitochondrial transcription termination factor 3)
- NRIP1 (nuclear receptor interacting protein 1)
- NUDT21 (nudix hydrolase 21)
- OXA1L (OXA1L mitochondrial inner membrane insertase)
- PATZ1 (POZ/BTB and AT hook containing zinc finger 1)
- PLXDC1 (plexin domain containing 1)
- PLXNA1 (plexin A1)
- PODXL (podocalyxin like)
- POP4 (POP4 ribonuclease P/MRP subunit)
- PVR (PVR cell adhesion molecule)
- RFPL2 (ret finger protein like 2)
- RFX1 (regulatory factor X1)
- RNASEH2A (ribonuclease H2 subunit A)
- RPL31 (ribosomal protein L31)
- SLC22A1 (solute carrier family 22 member 1)
- SLC29A1 (solute carrier family 29 member 1 (Augustine blood group))
- SLC30A10 (solute carrier family 30 member 10)
- SLC38A7 (solute carrier family 38 member 7)
- SQLE (squalene epoxidase)
- SRPK3 (SRSF protein kinase 3)
- SSTR3 (somatostatin receptor 3)
- ZKSCAN5 (zinc finger with KRAB and SCAN domains 5)
- ZNF132 (zinc finger protein 132)
- ZNF821 (zinc finger protein 821)
- ZNF83 (zinc finger protein 83)
- ZNF862 (zinc finger protein 862)

Down-regulated or lower (23):
- CASC3 (CASC3 exon junction complex subunit)
- AK2 (adenylate kinase 2)
- WNT7A (Wnt family member 7A)
- CD4 (CD4 molecule)
- KANSL1L (KAT8 regulatory NSL complex subunit 1 like)
- AP2S1 (adaptor related protein complex 2 subunit sigma 1)
- KIF18B (kinesin family member 18B)
- DENR (density regulated re-initiation and release factor)
- EID1 (EP300 interacting inhibitor of differentiation 1)
- ANK2 (ankyrin 2)
- ECPAS (Ecm29 proteasome adaptor and scaffold)
- MIF (macrophage migration inhibitory factor)
- DSN1 (DSN1 component of MIS12 kinetochore complex)
- ESR1 (estrogen receptor 1)
- CRYGB (crystallin gamma B)
- ALOX5AP (arachidonate 5-lipoxygenase activating protein)
- WSB2 (WD repeat and SOCS box containing 2)
- GMNN (geminin DNA replication inhibitor)
- GCLC (glutamate-cysteine ligase catalytic subunit)
- ARID1A (AT-rich interaction domain 1A)
- CCND1 (cyclin D1)
- CAPN9 (calpain 9)
- ERLIN1 (ER lipid raft associated 1)

Gene list: CPC007 A375 24H-ncgc00012852-02-10.0
